ZSCAN12
Homo sapiens, CM4AI KOLF21J CRISPRi Gene Perturbation Atlas, Harmonizome

Up-regulated genes (302):
A1CF, ABCG5, ABITRAM, ACBD5, ACMSD, ACTL10, ACTR3C, ADAM29, ADAMTSL5, ADGRE3, AKR1B15, ALX4, ANGPTL8, ANKRD18B, ANKRD62, ANXA8, AQP8, ARHGAP20, ARHGAP36, ARHGDIG, ARL11, ASPA, ASXL2, ATP6V0D2, ATP6V1C1,
ATXN7L1, AWAT1, AWAT2, BCL2L15, BMI1, BROX, C11orf42, C19orf67, C1QTNF1, C22orf31, CA6, CA7, CABCOCO1, CACNG3, CAMK2B, CAPN14, CCDC187, CCDC197, CCL5, CCN5, CD28, CD300A, CD6, CD86, CD8B,
CFAP69, CFHR3, CFHR4, CHAT, CHIT1, CHRND, CHTOP, CIMIP7, CIROZ, CLCNKA, CLEC9A, CLPSL1, CMIP, COG2, COG7, COLEC10, CPA2, CPHXL2, CPLANE2, CTBP2, CTXN2, CWH43, CXorf58, CYSRT1, DCAF16,
DCAF6, DCT, DDC, DDX53, DHPS, DLX3, DLX4, DMXL1, DNAH12, DOP1A, DQX1, DUSP8, EDARADD, EIF2AK1, ENTPD8, EPX, ERBB3, ERICH3, FABP12, FADS6, FAM107A, FAM161B, FAM86B2, FCER1G, FGF21,
FGFBP2, FIGLA, FMO1, FNDC9, FOSB, GABRR1, GBP1, GDNF, GHRHR, GNGT2, GOLGA6L7, GOLGA8K, GPR22, GPX5, GTSF1, GUCY1A1, GYS2, H2BK1, H4C12, HBZ, HNF1A, HSPA1L, HTD2, HTR2A, IDH1,
IL1A, IMPDH1, INSM1, INSYN2B, ITGB7, ITIH2, ITLN2, ITPKA, KCNE2, KCNK7, KISS1, KLHL41, KLHL6, KNTC1, KRT3, KRT76, KY, LAX1, LGALS12, LOC107986837, LRRC46, LRRC58, LRRN2, LRTM2, LY6G6C,
LYSMD3, LYVE1, MAP2K2, MAP2K6, MAP3K9, MAS1, MEI4, MEIS2, METTL9, MICA, MLEC, MMD2, MORC1, MPDZ, MRC1, MRPL22, MSANTD4, MST1, MSX2, NEK2, NEU4, NKIRAS2, NOM1, NPIPA8, NPIPB13,
NPTX2, NR5A1, NRN1, NT5C1B, NTSR1, NUPR1, OR14A2, OR2AG1, OR3A1, ORM1, PAF1, PARP8, PAX7, PAX9, PCDHB11, PDCD1LG2, PDZD9, PDZRN3, PGAM2, PHOX2A, PIGT, PLA2G5, PLAAT4, PLEKHS1, PLIN3,
PML, POM121L2, POU3F2, PPP4R2, PRB4, PRDM6, PRIM2, PROCA1, PRODH2, PRR29, PRRC2C, PRSS55, PRTG, PTCHD3, PTPRQ, RAX, RBM24, RDH8, REG4, RERE, RHOXF2, RILP, RNF223, RPS6KB1, RSPH10B,
RSPH9, S100A14, SCG2, SCGN, SCML4, SCNN1B, SCRT2, SDHA, SDR16C5, SELL, SELP, SFTA2, SGPP2, SHOX, SLA, SLAMF1, SLC14A1, SLC1A2, SLC22A11, SLC23A3, SLC2A5, SLC35F5, SLC6A2, SLC7A13, SLC7A4,
SLX1A, SMLR1, SPAM1, SPDEF, SPRR2F, SST, STEAP4, SYT10, TAF9B, TCF21, TDRD5, TG, TGM1, THTPA, TJAP1, TLR4, TM4SF1, TMA7B, TMEM132D, TMEM179B, TMEM236, TMEM52B, TMPRSS3, TNFSF9, TPSD1,
TRAF3IP3, TRIP6, TRPC4AP, TTC36, TTC9B, TTLL8, TUBB1, TWIST1, UCN, UCP1, VAMP5, VSIG10L2, WDFY1, WNT7B, XPNPEP2, YBX2, ZBTB16, ZBTB42, ZC2HC1B, ZC3H18, ZFP3, ZNF471, ZNF516, ZNF549, ZNF609,
ZNF648, ZNF835
